Organism: Homo sapiens
Source: Enrichr library LINCS L1000 Chem Pert Consensus Sigs
Set type: genes differentially expressed after treatment with a drug or compound
Resource: https://maayanlab.cloud/sigcom-lincs/#/Download

Up-regulated or higher (240):
AACS, ABHD6, ACACA, ACBD3, ACKR3, ACLY, ACOT7, ACSL3, ACVR1, ADCY9, ADGRA3, AHNAK2, AKR1B1, AKR1B10, AKR1C1, AKR1C2, AKR1C3, ALDH18A1, AMOTL2, ANKRD10, ANKRD12, ANKRD17, ANKS1A, ARFGEF2, ARHGAP12,
ARHGEF2, ASAH1, ASNS, ASS1, ATF4, ATP6AP1, ATP6V1B2, AVL9, BEX1, BHLHE40, BMP2, CASP2, CAV1, CBS, CCDC92, CCNG2, CCNL2, CDA, CEACAM6, CHAC1, CHERP, CHGB, CLIP3, COMP, CPB1,
CREB1, CTH, CTSA, CTSV, CUL4A, CXCL13, CYP51A1, DCX, DDIT3, DDIT4, DDX39A, DDX3X, DDX41, DHCR24, DHCR7, DNAJB9, DNAJC6, DOCK9, DVL3, DYNC1H1, DYRK1A, EBP, EFNB2, EGR1, EIF4G1,
FADS1, FADS2, FASN, FDPS, FLNB, FLRT3, FOXJ3, FZD5, GAS1, GFPT1, GNAI1, GORASP2, GPNMB, GPX3, GRN, GSE1, HDAC9, HDLBP, HERPUD1, HMGA2, HMGCR, HMGCS1, HMOX1, HS3ST2, HSPA6,
HTRA1, IDH1, IDI1, IFRD1, IL6R, INSIG1, INTS6, IPO5, IRS2, JMJD6, KCNAB2, KHDC4, KIF1B, KLHL21, KRT16, L1CAM, LDLR, LMO3, LPIN1, LRP8, LRRC15, LSS, MAFB, MAP1LC3B, MAPK6,
MCOLN1, MFAP5, MGAT4B, MMP10, MMP3, MN1, MRPS30, MSMO1, MYO1B, MYO1D, NAV2, NAXD, NBPF10, NCK1, NCOA3, NCOA6, NEU1, NFAT5, NPC1, NPY1R, NSDHL, NXF1, OGT, PANK3, PCK1,
PCK2, PDCD6IP, PGAM1, PHGDH, PIEZO1, PJA1, PLCXD1, PLEC, POGK, PRNP, PRRC1, PSAT1, PTGS2, PYCR1, PYGB, QPRT, RBP4, RIT1, RPS5, RRAGC, RRP12, SATB2, SC5D, SCD, SCGB2A2,
SEC16A, SEC24A, SEC31A, SERPINB2, SETD5, SIK1, SLC16A1, SLC19A2, SLC20A1, SLC2A6, SLC30A1, SLC35G2, SLC38A1, SLC39A14, SLC39A6, SLC3A2, SLC7A1, SLC7A5, SLCO4A1, SMAD4, SMC1A, SNAP25, SQLE, SQSTM1, SREBF1,
SS18L1, STC2, STMN2, STX3, STXBP1, SYT1, TBC1D16, TECR, TENT5A, TIMM22, TIMP3, TMEM135, TMEM214, TPD52, TPD52L2, TPP1, TRAM1, TRAPPC8, TRIB1, TRIB3, TSC22D3, TSPAN13, TSPAN7, TTC3, TUBB3,
TUBB4B, UGT2B17, VAT1, VDAC1, VPS72, WASF1, WASL, XBP1, YIF1A, ZBTB35, ZCCHC14, ZFAND5, ZFYVE26, ZMIZ1, ZZEF1

Down-regulated or lower (248):
KRT7, NRGN, RAD51AP1, ZNF239, CENPU, PLBD1, PTCH1, SLC4A1, MT1X, LIMS1, XPNPEP1, HBB, CTSH, MMP7, GTF2H5, EFEMP1, PDGFRA, NEK2, CFI, SMARCD2, HMMR, IL2RB, MYCBP, ACSM3, GATM,
FOXG1, TOR3A, CSGALNACT1, CX3CR1, DLK1, TFPI, COL1A2, FCGBP, MT1F, LMO2, CD8B, MYBL1, PLCL1, FABP6, LTF, KCNJ2, PHLDA1, SELENBP1, ECI2, IGFBP2, KRT13, RAD51C, IL7R, VCAN, RASGRP1,
RETREG1, S100A8, KRT5, XCL1, MGST2, HLA-DOB, MRPL40, CCL5, BMP7, MOXD1, APOBEC3B, MLF1, NR2F1, GABRP, SP110, NUSAP1, TSPYL5, GMPR, NMT2, GTPBP8, IFI16, EFCAB11, ALAS2, SPA17, WFDC2,
SERPINA1, DTL, NUP37, PLAAT4, ZNF32, FCER1A, RFC2, TACSTD2, HBD, LY75, GPRC5B, ACP2, CA12, NME7, PPOX, PTPN6, CHPT1, BCL7C, USP14, S100A9, ADAM28, SYNGR2, ARHGDIB, CYP4B1, FOLR1,
SRGN, PRAME, GNLY, CFH, LAMA4, CCR7, SELENOW, HSPB1, LGMN, GNPTAB, PACSIN3, PRF1, LTBP1, KIF20A, ADD3, GALC, FCN1, NMI, CDH3, C3, LEF1, SFRP1, EPCAM, YBX3, CD8A,
SERPINB9, HLA-DMB, SPOCK2, NKG7, VAMP8, OLFM4, RAB13, FMO1, AHSP, LPAR6, TARP, GYG1, PLEKHA5, ALDH1A3, PLLP, PBX1, KLRB1, ACSL5, GYPC, MME, NUCKS1, STMN1, PRKCQ, MAL, PBXIP1,
GZMK, GZMA, TRIP13, IGFBP4, CASP8, CXCL8, PPBP, MYBPC1, COL3A1, WIF1, ANXA1, HS3ST1, DEPTOR, PPM1H, APOC1, BTG2, LSP1, CCNB2, TGFBI, DECR1, ALDH3A1, OGFRL1, TF, IFT25, TRIM14,
FGF13, TRIM22, HSDL2, GZMH, IFI44, MX1, TAX1BP3, DIRAS3, HNMT, ANXA10, UCP2, DPYD, ALDH1A2, LTB, TCN1, KDM5D, TESC, ITK, IFITM3, CPM, KRT19, PSIP1, KMO, KRT81, TMEM255A,
RNF167, DHRS3, GMFG, CSTA, GCA, PCLAF, TNFSF10, HPGD, BIRC3, PON2, GLIPR1, RBM38, GPM6B, NDC80, PRKACB, MDK, LXN, MNDA, PRPS2, IFIT1, GCHFR, LYZ, PSMB8, LGALS9, PF4,
GPSM3, TSNAX, PROM1, RRM1, PADI2, KRT15, POLE2, GALNT3, CDC20, LCK, HLA-DQA1, RPA2, EDN3, RRM2, APOBEC3G, ALCAM, GZMB, CXCL12, CTSW, APOC2, PRKCA, LMNB1, PLAC8

Gene list: IKK-16
